TRAF3IP2
Homo sapiens, Harmonizome dataset LINCS L1000 CMAP CRISPR Knockout Consensus Signatures

TRAF3 interacting protein 2. This gene encodes a protein involved in regulating responses to cytokines by members of the Rel/NF-kappaB transcription factor family. These factors play a central role in innate immunity in response to pathogens, inflammatory signals and stress. This gene product interacts with TRAF proteins (tumor necrosis factor receptor-associated factors) and either I-kappaB kinase or MAP kinase to activate either NF-kappaB or Jun kinase. Several alternative transcripts encoding different isoforms have been identified. Another transcript, which does not encode a protein and is transcribed in the opposite orientation, has been identified. Overexpression of this transcript has been shown to reduce expression of at least one of the protein encoding transcripts, suggesting it has a regulatory role in the expression of this gene. [provided by RefSeq, Aug 2009] (NCBI Entrez Gene Database, 10758)

Link: https://ncbi.nlm.nih.gov/gene/10758
Set type: gene perturbation
Association: gene-gene associations by differential expression of gene A following perturbation of gene B
Measurement: gene expression by L1000 assay

Increased expression (250):
DNAJA3, HBB, TMSB15A, TCIM, NEBL, ALOX5, GNAS, DNMT3A, TNFSF10, CD40, MT1F, CNN3, MBD1, MT1G, PRKACB, CHN1, CYBRD1, RNASE1, ARNT2, RPS4Y1, PBX1, LIMCH1, MRPL19, MT1M, NIBAN1,
IFRD2, DHCR24, AGTR1, MT1E, GPC4, CASP2, LMO3, SLC4A4, BANK1, PLN, CDC42EP3, ANO10, ALCAM, CEP15, EIF5A, QDPR, SPARC, SLC15A2, MOXD1, PRIM1, TIMM9, ANOS1, CADPS2, GALNT7, MANSC1,
DPYD, PRKD3, HNRNPL, C7, CCNB2, LGALS13, CA2, PON2, SPAG16, PDE4B, PLA2G4A, LTF, AQP3, PSD3, KIF20A, SPAG6, LANCL1, GJA1, CRIP2, SUB1, NETO2, MBOAT2, DIXDC1, ABHD10, TMEM158,
SFTPC, ADAT1, MT1H, MCM2, CLU, BEX3, CXCL12, CHRDL1, LAMP3, DKK3, ZNF512B, BIRC5, CSGALNACT1, C1orf115, ITPRID2, GINS1, DCXR, CPS1, SUCLG2, MS4A1, COL4A5, LYVE1, SPARCL1, RLIG1, VWA5A,
MTHFD1, AKR7A2, CYP4B1, DMD, ASF1B, PLEK, RPA3, GAS1, P2RY14, CDCA4, PCP4, TRMT2B, ACP3, MS4A4A, ZNF652, CD300A, CSF2RB, AQP4, CPVL, SLC22A4, MS4A6A, P2RY13, MCM6, ST13, TARP,
RELN, DPYSL3, ORC1, GGH, GPM6A, MT1HL1, CXCL6, SOSTDC1, TGM2, SNCA, GRB7, SRGN, ALDH1A2, NLRP2, AQP1, SETMAR, COL4A3, FZD6, TNC, TLR4, NPY1R, IFT46, UNG, CLEC7A, ERLIN2,
CPA3, NR2F1, SELL, TNIK, ENSA, MSR1, RNASEH2A, GLB1L2, CYP27A1, NLGN4X, RNASE6, CSTF2T, ITGAE, ID1, HMMR, RPN2, MAGI2, MDFIC, CCL15, PTPRZ1, TMBIM4, SLC44A4, SLC2A4RG, LPAR1, LST1,
FKBP1B, KIF15, TCEAL9, MCM5, SLC25A12, LGALS1, SIVA1, DCN, EFHC2, ATRAID, SELENOP, TFPI, AIF1, TMEM254, SERHL2, CTSS, GIMAP6, STOM, AK4, CSRP3, CD302, ST6GALNAC5, NT5DC2, CARTPT, MAF,
SNRPB, SFTPA2, CTNND1, SLC37A4, PIP5K1B, HPGD, HCRT, KCNN4, MTUS1, NTS, HADHA, UQCR10, GRAMD1C, LY75, ALDH6A1, OIP5, SSR3, TMEM14B, GALNT12, LACTB2, TADA2A, IFITM3, CCNA2, GYG1, NDN,
SCGB1A1, GNG4, NREP, BTBD3, COQ9, PYROXD1, PRDX2, GRIA2, ARID4A, LAGE3, RAD51C, SLC25A11, CYB5A, DTYMK, WWTR1, PRPS1, IL33, UQCRQ, QKI, LUM, HSD17B6, NAT1, ADRA2A, NME5, DCHS1

Decreased expression (249):
KRT14 DSP JMJD6 HSPA1A AMDHD2 KRT19 SERPINB2 TM9SF3 CTSZ RBM34 CA12 KRT15 AREG CDH1 BEX1 KLF6 SPINK1 DHRS2 PPFIA1 SERINC5 SFRP4 GAPDH AKR1C2 POLG2 BRD2
SOX4 PLAAT3 OGA IFI27 EMP1 PERP SPRR2B IGFBP6 SLC38A1 STC1 THBS4 GAB2 POLR2D CSTB SERPINB5 LAMB3 NDRG1 SPRR3 RRAGC STC2 SLC2A3 CDH3 INHBA ISG15 HOXC10
SFN STK38 IPO13 AKR1C1 S100A2 S100A10 HOXC6 AEBP1 KRT16 S100A11 MBL2 G0S2 PEG10 GADD45A CBX1 TFPI2 IER5 CDKN1A SIRT3 TENT5A SERPINE2 NEAT1 TFF1 PHLDA1 KRT5
RAP2A E2F2 RHCG KRT17 AGR2 TAOK3 KIF5B GOLGA8A SERPINB1 PHLDA2 KLHL24 BAZ2A SMAD7 NPIPA1 KRT18 HMOX1 IGF2R STAT1 RGS16 SWAP70 ASS1 XIC PTK2B LGALS3BP EFHD1
AKR1C3 CITED1 VNN1 CES1 DYNC1LI2 NR2C1 ADM SPRR1A IGFBP5 APOD PKD1P1 NFKBIA PPP1R15A COL16A1 PDE4DIP NADSYN1 VEGFA TIPARP SLC39A6 SLC16A6 NID2 SLC2A6 FGB SYNE3 TNFAIP3
UPP1 KRT13 RSRC2 CPT1A RSRP1 UPF3A RCAN1 INSR TACSTD2 CRNN IFIT1 HK2 ARID1A TUBB2A ERCC5 DDIT3 HSPB8 MINK1 SQSTM1 MICAL1 NOL3 EZR LGALS4 NBPF10 CD9
AKAP9 RIT1 BAHCC1 FHL2 DSG3 HSPA6 MYC IGFBP4 ADCY1 EIF6 SPATA20 MX1 TBC1D9B CPSF6 UBR5 KDM2A HIP1R CCN2 HLA-F NT5E STAG2 MAST4 ITM2C HIP1 NEU1
BRD4 CALCOCO2 AGAP1 COMP ANGPTL4 FNDC3B CHD1 HP TPP2 UPF2 KMT5B NPC1 BIK IGSF1 KLK10 MIR22HG SS18 TM4SF1 JAG1 RBM15 SNAI2 NCOA3 ARHGEF2 CLDN4 BTG1
ATP6V1C1 PI3 RASA4 RAP2B FRS2 PPARG NAV2 LAMB1 STK26 MET ZC3HAV1 TNK2 KIN EPCAM PPP2R5E SULT1C2 CRYBG1 KRT6B ABAT SERINC1 H2AC6 IGF1R AKR1B10 PMAIP1 MED13
AHNAK SPINK2 PFDN2 ISG20 HLA-B PKP1 S100A7 DNAJC2 JUP MUC5B PNN ORM1 FN1 TYMP MYOF CTSA KANK1 ACIN1 OGT DNAJA1 TAP1 ASXL2 FOXD1 NAPG
